# CPC006 PC3 24H-abt-888 (veliparib)-10.0

Organism: Homo sapiens
Source: Enrichr library LINCS L1000 Chem Pert
Set type: genes differentially expressed after treatment with a drug or compound
Resource: https://clue.io/

Up-regulated or higher (19):
- ALDH18A1 (aldehyde dehydrogenase 18 family member A1)
- ATP2A3 (ATPase sarcoplasmic/endoplasmic reticulum Ca2+ transporting 3)
- CERK (ceramide kinase)
- CHAC1 (ChaC glutathione specific gamma-glutamylcyclotransferase 1)
- EXOSC4 (exosome component 4)
- IFNA2 (interferon alpha 2)
- INTS9 (integrator complex subunit 9)
- ITGB1BP1 (integrin subunit beta 1 binding protein 1)
- KCNJ5 (potassium inwardly rectifying channel subfamily J member 5)
- KLHL35 (kelch like family member 35)
- LSM14A (LSM14A mRNA processing body assembly factor)
- MLEC (malectin)
- NCR1 (natural cytotoxicity triggering receptor 1)
- NRP2 (neuropilin 2)
- PGAM1 (phosphoglycerate mutase 1)
- POLR2I (RNA polymerase II subunit I)
- TAFAZZIN (tafazzin, phospholipid-lysophospholipid transacylase)
- TBC1D1 (TBC1 domain family member 1)
- ZNF83 (zinc finger protein 83)

Down-regulated or lower (4):
- FOXG1 (forkhead box G1)
- COCH (cochlin)
- AMZ2 (archaelysin family metallopeptidase 2)
- ADCY2 (adenylate cyclase 2)
